# LJP006 HS578T 3H-GDC-0941-1.11

Organism: Homo sapiens
Source: Enrichr library LINCS L1000 Chem Pert
Set type: genes differentially expressed after treatment with a drug or compound
Resource: https://clue.io/

Up-regulated or higher (48):
PTGIS, CTSK, CAST, AP3S1, NUPR1, ASPN, PLEKHA5, MAGEA6, DCN, EZR, SPINK1, TMEM45A, BLNK, TMT1A, CHN1, PRKAR2B, SLC2A10, PDCD4, TNFSF10, MAGEA3, FGFR2, PBX1, NT5E, GSTM3, ANXA4,
COL11A1, CLEC2B, PLAGL1, RNASE4, IL1R1, MXRA5, SOX4, JCHAIN, SERPINB5, CFH, LUM, PPP1R3C, NR2F2, HSD17B2, MAN1A1, LTBP1, SESN1, RGS13, GDF15, KMO, HOPX, S100A7, DPT

Down-regulated or lower (18):
- AGL (amylo-alpha-1,6-glucosidase and 4-alpha-glucanotransferase)
- AMD1 (adenosylmethionine decarboxylase 1)
- CCND1 (cyclin D1)
- CDC25A (cell division cycle 25A)
- CXCL13 (C-X-C motif chemokine ligand 13)
- DLG5 (discs large MAGUK scaffold protein 5)
- GAB2 (GRB2 associated binding protein 2)
- GBP1 (guanylate binding protein 1)
- HSPA1A (heat shock protein family A (Hsp70) member 1A)
- IFRD2 (interferon related developmental regulator 2)
- JMJD6 (jumonji domain containing 6, arginine demethylase and lysine hydroxylase)
- MAP7 (microtubule associated protein 7)
- NOP56 (NOP56 ribonucleoprotein)
- PCDH9 (protocadherin 9)
- PHLDA2 (pleckstrin homology like domain family A member 2)
- PPIF (peptidylprolyl isomerase F)
- PSMB9 (proteasome 20S subunit beta 9)
- RRS1 (regulator of ribosome synthesis 1)
